LJP009 A549 24H-BI-2536-0.37
Homo sapiens, Enrichr library LINCS L1000 Chem Pert

Set type: genes differentially expressed after treatment with a drug or compound
Resource: https://clue.io/

Up-regulated or higher (8):
- TNFRSF21 (TNF receptor superfamily member 21)
- RCAN2 (regulator of calcineurin 2)
- H1-2 (H1.2 linker histone, cluster member)
- COL8A2 (collagen type VIII alpha 2 chain)
- TIMP3 (TIMP metallopeptidase inhibitor 3)
- CAMK2N1 (calcium/calmodulin dependent protein kinase II inhibitor 1)
- C3 (complement C3)
- MEF2C (myocyte enhancer factor 2C)

Down-regulated or lower (4):
HBB, RPS11, EGFR, GNAI1
